Organism: Homo sapiens
Source: BioGRID ORCS
Library: Avana (CRISPRn, knockout, Cas9)
Format: Pool, negative selection
Genes scored: 17670
Analysis: CERES
Hit criterion: Score.2 (FDR) < 0.05
Study: Meyers RM (2017), PMID 29083409

Hits (2067):
POLR2L, RPL23, RPS20, BUB3, PSMB3, RAN, MYC, SS18L2, DPAGT1, AIRIM, EEF2, RPL12, PCNA, SNRPB, POLR2J, CHAF1B, KPNB1, SNRNP200, RACK1, RPL37, RPS11, PSMD14, SNRPD1, CDC123, POLR2I,
FAU, EIF2S1, DBR1, RPS29, POLD3, PSMA6, CDK7, TBC1D3C, SBDS, PSMA1, YRDC, PSMB6, UTP15, YARS1, PSMA3, POLR3K, BRF2, SARS1, WEE1, VPS25, RPL27, POLR1C, CDK1, TCP1, KIF11,
PAFAH1B1, SRSF7, RPS13, SF3A1, CCT3, CDC16, RRM2, LSM2, PSMB4, WDR82, COPB1, RPS3, AFG2B, MED11, CDCA8, WDR43, DDX56, WDR75, RPL4, SAE1, PDCD2, CDC45, PSMD7, RPA1, LRR1,
POLR3A, SNAPC1, PRPF19, MED30, EIF3A, LUC7L3, PCBP2, RPL11, XPO1, PCBP1, ATP6V1B2, RPL18, FARSB, DDB1, MAK16, SRBD1, RPL9, MIS18A, SPC24, UTP4, RPAIN, RPS16, POP5, ZPR1, SRSF2,
CCT4, QARS1, TRMT112, RPL3, SF3B5, PPWD1, RPP21, YARS2, RUVBL1, ANAPC11, PRPF8, DONSON, NEDD1, CIAO3, TXNL4A, SF1, GINS2, ATP6V0C, NUP43, RPS9, ANKLE2, TARS1, DYNLRB1, NIP7, CPSF4,
RNGTT, SNRPD2, RRM1, EIF3G, PSMB5, CDC27, TBC1D3H, SMU1, EXOSC8, BUD31, COPS6, TSR1, TOP2A, ETF1, SNRPF, RPA2, POLR3H, SF3B4, WDR18, RSL24D1, INTS3, VCP, ATP6V1F, TIMM10, CDC23,
U2AF2, SUPT6H, ZNHIT2, PSMA2, XRCC6, MMS22L, ZMAT2, SLC39A7, RPL8, TIMELESS, SNRPA1, HEATR1, RFC3, CHEK1, TAF6, THAP1, GPN1, HYOU1, RPLP2, DUT, FBL, RPL10A, PSMD3, RPL19, H3C15,
NCAPG, RPS19, NDC80, SSRP1, POLR2A, NOL10, DHX33, PRELID1, ELP5, EIF4A1, RPL24, TBCB, DTL, SFPQ, DNAJC17, RNPC3, PFDN2, RBM22, NOP2, CTCF, CHMP6, RPS6, MCM5, RPL31, SSU72,
SMC2, RPL14, MASTL, RPL5, SOD2, TXN, RPL7, NUDT21, HNRNPK, SF3B1, COPB2, CIAO1, PLK1, DNAJC9, POLE2, CENPK, RBM25, NELFB, POLR2E, RFC2, PSMG4, EIF3B, CDC5L, CLNS1A, NCBP2,
DTYMK, TRRAP, DHX37, POLR2B, CDAN1, DARS1, SUPT5H, TRNT1, RAD21, WDR74, HAUS1, DHX8, ATP6V1A, CDC7, H2AZ1, BIRC5, OSGEP, PDRG1, TUBB, RPS15A, RABGGTA, PUF60, RUVBL2, RPLP0, INTS11,
CRCP, NOC4L, KIF18A, NARS1, PHF5A, ATP6V1G1, AARS1, DDX49, RPS25, GPN2, NOP58, GUK1, CFAP298, CENATAC, MCM7, ESPL1, SON, PSMC5, YJU2, TOMM22, LONP1, AK6, BUD23, BRIX1, ELP3,
CRNKL1, KANSL3, MTBP, URB1, SDE2, SOD1, UBTF, PPP2R1A, EIF4A3, RPS8, XAB2, SNAPC5, DPH3, ACTL6A, MTREX, PELP1, CARS1, CCNA2, MVK, CNOT3, RPL18A, SNRNP25, FEN1, SCAP, SRSF3,
XRN2, PSMC6, BYSL, UBL5, RPL32, SNRPE, ADSL, PSMD6, NOP56, MED8, EIF1AD, NEDD8, PMPCB, PSMD4, CDC20, SAP18, RBBP5, POLR2D, ALG2, LSM8, TRIAP1, COPS5, ALDOA, PFDN6, KTI12,
NACA, POLR2C, KARS1, KRR1, PRPF31, TRAPPC3, ALG11, PSMC3, GSPT1, SF3A2, DDX42, RPS27A, CPSF1, POLR3B, SBNO1, CHERP, SEH1L, VARS1, ARMC7, NOP16, PRC1, ECD, LYRM4, GTF2A2, RPL17,
TAMM41, HSPE1, THOC7, ORC6, CLTC, IMP3, CKAP5, POLE, ATP2A2, GTF3A, AURKB, DDX55, ELOB, ARL2, PSMA7, IARS2, ZBTB11, USP36, ERH, NOP9, RPL7A, EIF5, INTS9, INCENP, EIF3M,
UTP20, TUBGCP2, MIS18BP1, CWC22, GEMIN5, FOXD4, CENPW, SEPHS2, PGD, PPP1R2, CHORDC1, MDN1, NIFK, RPP40, RPS14, GTF2B, RPE, ATP6V0B, NOC3L, TOMM40, CIAO2B, ARCN1, SNU13, DAD1, PRPF6,
FIP1L1, EIF3CL, COPA, HINFP, NUS1, IMP4, TTC27, RRS1, PCF11, DHDDS, PWP2, PPA1, PRMT5, DHPS, NFS1, NUP93, SEC13, ESF1, HAUS5, DYNC1I2, ECT2, PPP4C, NUP85, HSPA9, SNAPC2,
GINS1, NCAPH2, NOB1, EIF3E, NOL9, SNUPN, RPS17, LETM1, CCND1, UBE2M, HNRNPC, SLU7, PRPF38A, SNW1, RPL27A, COPS4, WDHD1, MCM4, SRFBP1, DYNC1H1, CNIH4, DDX41, RABGGTB, TAF1C, HSPA5,
WDR77, NOP10, PSMA5, RPS24, EMC3, PAM16, NCAPD3, USP5, RFT1, POLD1, SMC3, CDK9, COPG1, U2AF1, OIP5, DDX10, POLR1F, POLR1B, ZNF574, SAP30BP, MARS1, ACTR1A, SF3B3, PDCD11, PSMA4,
CSNK2B, SRP14, BOP1, PRPF38B, AFG2A, USP7, RPL26, MRTO4, NAA50, SNRNP35, FNTB, PHB1, IPO9, WDR5, EXOSC4, EXOSC6, ZNF830, TRAPPC1, SEC61A1, MRPL33, PRMT1, MMS19, TNPO3, BUB1B, WDR12,
SYMPK, SHQ1, PRPF40A, ANAPC4, MED6, DMAP1, HMGCS1, UBA2, PRIM1, TMA16, FCF1, KIF23, MCM2, RBM8A, CHCHD4, URI1, GARS1, CDIPT, NUF2, RRP12, EPRS1, PABPN1, DCTN5, EBNA1BP2, TAF5,
YKT6, RPAP1, AP2S1, TUT1, MED1, SYS1, UFD1, RNMT, GPN3, ISY1, CPSF3, COPS3, SRP54, TTI2, SNRNP70, MTOR, CCT2, RCC1, RMP64, RPF2, SNRPG, ISCU, PSMG3, POLR2G, EIF5A,
ST20-MTHFS, RPF1, GGPS1, PMF1, ILF2, RBM39, ELP6, BRD2, RIOK2, RBM28, TRAPPC4, ELP1, LSG1, GTPBP4, PSMD13, ARIH1, KDM2A, GPS1, HNRNPH1, RPS28, RAD9A, NFYC, VHL, NMD3, SMN2,
BMS1, CDC6, WDR48, SNRNP27, MPHOSPH10, CLP1, LSM7, ACTR6, IARS1, GINS4, DDX54, PAK1IP1, HSPD1, TKT, UTP3, PGS1, DCTN6, AURKA, NUP133, TYMS, SPC25, POLR1A, TRAPPC8, RPL35, ROMO1,
SPOUT1, PPP2CA, GINS3, INTS5, PPP1R12A, URM1, RSL1D1, HARS1, SMG1, MRPS23, SENP6, ZMAT5, RPP30, BRD4, PAXBP1, RIOK1, RAE1, RACGAP1, ACTR8, UBE2D3, PLK4, RBBP4, MSTO1, POLR2H, INTS4,
SMG6, ANAPC15, ALG14, PKMYT1, KAT8, MARS2, SNRPC, ILF3, SASS6, UTP18, NVL, PABPC1, DHX15, IK, RAD51, RPS5, TPX2, GRWD1, NAE1, RPN1, TMED7, WBP11, TARS2, NOL6, PSMB7,
POLA2, GTF3C6, MRPL49, PMPCA, HIRA, TUBG1, TBCD, PSMC2, ATP1A1, COPZ1, DDX21, NLE1, PSMD12, METTL16, DR1, GTF2E1, CEBPZ, CAPZB, EIF2B2, AFG3L2, ZBTB35, GNL2, MRGBP, GRPEL1, CCNH,
PTDSS1, GAPDH, LSM3, TAF7, EIF6, H2BC13, CHMP2A, PSMG1, CRKL, RPS12, RBBP6, WDR55, NUDC, NCAPG2, BUD13, RPS23, NAT10, RPS18, IPO11, DIS3, TBCC, HNRNPU, TRMT5, CEP43, RPP14,
TPR, IPO13, TANGO6, SNRPD3, PSMB2, POLR3F, CTU2, SRSF1, EEF1A1, HARS2, TBCA, SMARCB1, PLA2G10, RPA3, TONSL, PSMD11, GEMIN6, CHMP5, RPAP2, SNAPC3, PPP6C, WNK1, RPS3A, CFLAR, COASY,
RPL23A, DDX24, SYF2, PPAN, PTPA, NUTF2, EIF3I, CSTF1, H2BC11, EFTUD2, NXF1, TAF8, CMTR1, EIF2B3, NUP98, DNAJC11, POLR1E, SACM1L, MCM6, CACTIN, EXOSC10, SMC4, TINF2, NCBP1, MEN1,
SF3A3, INTS1, CDCA5, RBM17, POLR1H, GMPS, PIK3C3, HDAC3, GET1, NOL7, RPL6, TIMM44, SEC61G, ARID2, RPL15, IPO7, BAP1, POLR2F, UBE2I, KCTD10, GCN1, ATP5F1D, PTPMT1, RNASEH2C, TBL3,
METTL3, PHF12, SRP68, EXOSC5, TRAPPC11, HSPA14, MED17, MDM2, FDXR, ELL, COG3, PSMD1, SMG5, ALG1, NSMCE3, SRSF11, NRBP1, MCM3, CHD4, MRPL27, CCT6A, UROD, RRN3, RNPS1, RPL13,
RBM19, MRPS21, CNOT1, POLR2K, RTCB, SNAP23, TOP3A, SCFD1, RPL36, PTPN23, EIF3H, WDR7, MED19, EIF3D, DNM2, RPL38, VMA22, NUP88, EEF1G, H2BC4, GTF2H4, MRPL57, SPRTN, UQCRH, AHCTF1,
NHP2, COPE, SRRM1, NSMCE1, RFC5, SRP72, NDUFAF3, ZNG1B, CHAF1A, ANAPC2, EWSR1, TOMM20, XPO5, KANSL2, HMGCR, CCDC86, ACIN1, PKM, PI4KA, RPL37A, TICRR, CHCHD1, UPF2, TPI1, EEF2KMT,
RPS2, SRRM2, TGS1, NPLOC4, ADRM1, MNAT1, TMEM258, MRPL16, CDC37, FBXO5, STX5, CMPK1, CYCS, NAA15, SART3, VMP1, FAM86B1, CDT1, HYPK, BORA, BRF1, TERF2, SUPV3L1, ERCC2, PPP2R2A,
MRPL21, VPS13D, VMA12, KRABD5, PSMD2, CPSF2, GTF2E2, SPDL1, BANF1, PPP1R8, CYC1, KIN, AAMP, KLC2, NRDE2, HAPSTR1, COPS8, EIF4E, HNRNPM, PLRG1, CENPN, SETD1A, SLC7A6OS, RAD51D, ACTR2,
CHMP4B, FNTA, ZNHIT3, BCL2L1, TXNRD1, THOC1, HAMP, ABCE1, SEM1, BRAT1, CSE1L, RAD17, NRF1, MVD, SUPT16H, ANKRD49, STRAP, IMPDH2, EIF4G1, GLRX5, SEPSECS, POLR3E, SURF6, MED4, HSPE1-MOB4,
MRPL10, TUBA1C, TCOF1, PFDN1, SRCAP, DDOST, DDX27, PMVK, MOCS3, NDUFS5, NAPA, NUBP1, NFYB, GEMIN4, SUGP1, ENO1, CCT5, RBM48, MFAP1, AP2M1, COX7C, ELP2, NDOR1, FXN, NOP14,
THG1L, SNRPB2, GGTLC2, NOL12, TTC4, METTL14, SF3B2, MRPL43, EXOSC7, PRELID3B, PHB2, EXOSC2, USPL1, PSME1, TPT1, CCT8, PSMG2, UBA3, NKAPD1, SPCS2, RPL34, DNAAF10, DCLRE1B, ZCRB1, PAF1,
MRPS12, MTPAP, MRPL18, PPP2R3C, PDAP1, HEMK2, NRAS, H2BC14, PRPF3, RANGAP1, PYROXD1, HAUS3, YEATS4, EIF2B4, DDX23, NAF1, GFER, CENPA, TSPYL5, MAT2A, CTPS1, NR2C2AP, MED26, VPS18, NPAT,
DDX47, GET3, CPSF6, RPLP1, H2AC20, MRPS5, SIN3A, RPTOR, HUS1, PPP1R7, DNM1L, DCTN3, PITRM1, RPN2, GMPPB, SKIC8, LARS1, PPP1R10, NSF, MRPL12, TEX10, PELO, COX5B, EMC7, PPIE,
UBE2L3, NDUFA6, MAU2, PCID2, CDK4, XRCC3, MRPS16, KRI1, PTK2, LTO1, EIF4G2, OR4F4, SLC25A3, FAM25G, MRPS34, VPS41, CSTF3, SNRNP40, JAZF1, EP400, VIRMA, YJU2B, SAP130, EMC1, MRPL39,
LSM6, AQR, TELO2, NUCLEOLIN, PSTK, UTP23, ANLN, CTDP1, NMT1, RPS19BP1, H3C13, TEDC1, HAUS4, RGPD6, NOL8, PPIL4, RPS7, EARS2, TTC1, RRP15, PNN, INO80B, MED9, NUBP2, ABHD11,
VPS28, NUP160, TTF2, DDX18, PES1, SERBP1, EXOSC1, POP7, NELFA, DOLK, YPEL5, ESS2, DHFR, MAGOH, DNAJC8, YAE1, MRPL4, CACNB3, EIF3F, CIAPIN1, GTF2A1, C19orf53, GRHL2, POLR3D, CDC73,
C3orf38, TIPRL, ANAPC1, H2AX, WARS1, RPS15, POTEG, VPS51, MRPL15, MRE11, GNB1L, TWNK, USP1, PPIL1, CUL2, UQCRFS1, TTI1, WWTR1, SGO1, OSTC, MYBBP1A, DDX11, MRPS9, MRPL41, RANBP2,
SLC35B1, UBE2N, PPP1R15B, ACTR10, NSA2, GJA3, INTS7, GBF1, THOC5, THOC3, RRP1, TIMM13, PFN1, ARGLU1, WDR24, LSM5, SPCS3, UQCRC1, OTOP1, RARS2, PRPF4, CINP, COG2, ATP6V1E1, GPX4,
SMARCE1, RBBP8, H2AC12, MRPS6, DIMT1, ANKRD20A2P, ATR, CHMP7, DNAJA3, ELAC2, CDC42, DDX59, NPIPA1, NUCB1, UTP11, LTB4R2, RMI1, MRPS14, COX17, TSG101, ATF4, TARDBP, SNF8, SMARCA5, ABCF1,
KRTAP5-7, PPME1, EIF4B, MRPL14, ZNF559, UFM1, TSEN54, LARS2, NOLC1, AQP7, ZNF207, NAA20, MRPS24, DICER1, UBR4, UQCRC2, PNPT1, CUL1, MRPS11, SUGT1, PWP1, BDP1, LRPPRC, SRRT, ARHGEF7,
IFITM3, MCMBP, GOLGA6A, TBCE, UPF1, PPP1CA, LAMTOR2, DOHH, TLN1, U2SURP, DRAP1, KRTAP5-9, RPAP3, ICE2, SAMM50, DPY30, WDR1, EMC4, MAD2L1, TIMM22, STIL, CCNB1, XRCC5, PYM1, RARS1,
SNIP1, NOC2L, HSCB, DCTN2, ISCA2, USP8, MRPL38, MED29, KAT5, TSEN2, POP4, INTS6, ZBTB17, MED24, AARS2, SARS2, DHX16, ATP6V1D, LTV1, NUP107, PNKP, AASDHPPT, ATP5F1C, METAP2, ISG20L2,
HOXC10, CCNK, PHAX, PSMC1, MRPL53, NCAPD2, IFITM2, TAF1D, TRAIP, PC, UBA5, ATP6V1H, MRPL32, EFL1, ATP5MF, MCM3AP, COX15, METTL1, GTF2F2, CWF19L2, GOSR2, NAA25, CTR9, HNRNPL, TUBGCP3,
SKP1, PTCD3, INS, TRAPPC5, SEC63, CFAP20, INTS8, ANAPC5, POLD2, ATP5F1B, RNASEH2A, UTP25, ATP6V1C1, NOTCH2NLA, RUMY2, NUP205, NUP214, MANF, FNBP4, TUBGCP4, EXOC3, KDM8, COA7, ATXN7L3, SRPRA,
NDUFA11, SFSWAP, TXNL4B, CNOT9, CEP131, ZNF492, MRPL34, CCDC174, MRPS7, QRSL1, MIS12, HAUS6, EPN3, AATF, RPL28, MAD2L2, WDR46, MSL1, ZC3H8, LCMT1, AGAP6, HSD17B12, SDHD, VARS2, GALP,
WDR70, TBC1D3B, PPP6R3, TFAM, SARNP, POLG2, RPIA, EXOSC3, CDK11A, EIF2B1, ARF4, DDX5, ANAPC13, USP37, COX5A, CAP1, CCDC59, MEPCE, MTCH2, POLR1G, MRPL55, TOPBP1, MRPL45, TAF2, EXOSC9,
LAMTOR4, TUBE1, MRPL28, PFDN5, FARS2, TUBA1B, ZFP69B, NFYA, STX18, RBMXL1, YME1L1, BRCA2, FARSA, ATRIP, BCLAF1, INTS14, SCD, ZNHIT6, CDC40, POU5F1B, H2BC3, DDN, ORC1, LENG8, BRCA1,
PDCD5, TUBGCP5, ACTB, RBAK-RBAKDN, ADAT2, TUBGCP6, GABPA, GET4, FMC1-LUC7L2, NOL11, HSF1, TAF10, GEMIN7, SNAPC4, OR1E2, GTF2H2C, MED22, RTTN, HLA-C, POLR3C, NCAPH, NFRKB, PPIL2, SMNDC1, MBTPS1,
PET117, WDR33, GTF3C1, ZNF217, TIMM17A, UBIAD1, H2AC13, NUMA1, GTF3C2, ATP5F1E, GSTT2B, GFM1, OGDH, RPL41, GLMN, CSNK1A1, HAX1, ZW10, H2BC6, UNC45A, DDX6, POP1, HOXD13, COPS2, NUP62,
TP53RK, SKA3, NOP53, BRD8, PNO1, TP63, SF3B6, PSMC4, SMC6, BUB1, SDHAF2, AGAP5, METTL17, PSMB1, EGLN1, CRLS1, EPOP, TAF1B, GOLGA8K, RFC4, NDUFB10, MRPS26, WDR3, SUMO2, RTF1,
RPL30, TTK, DPH2, UQCRB, HJURP, RPL7L1, SRPRB, HAUS8, PMM2, CADM4, TFRC, PPP1R11, FOSL1, AKIRIN2, TIPIN, SART1, PREB, UBAP1, ATP5ME, SETDB1, RCOR1, RRP7A, DDX51, BCAR1, KLHL11,
GTF3C4, RTRAF, NEMF, MRPL35, TICAM2, NDUFB6, LIN54, PPARGC1B, GAR1, CTNNBL1, URB2, ALG1L1P, POT1, PRORP, BCS1L, RPP38, PPP1CB, EEF1B2, TIMCC, PFKFB4, KMT2D, BARD1, SINHCAF, KMT2B, MRPL9,
LIG1, MED20, LSM4, C1D, TMX2, RCL1, PDCD7, GABPB1, NASP, RBM14, PRKRIP1, CCAR1, USF2, MIOS, RCC1L, TFB2M, RTF2, KRTAP4-2, NDUFA8, RNF168, TFIP11, DRG1, CFD, MRPS22, MYH9,
PDCD6, CENPH, YEATS2, TMSB10, PRKAR2A, PRDM10, DNTTIP2, CENPE, EIF3J, INTS13, UBA52, POLRMT, RHOQ, RPL17-C18orf32, SRP9, BRMS1, TEDC2, MRPS18B, NDUFC2, TOP1, H2AC8, TRA2B, MRPL54, RPSA, KANSL1,
BANP, DCTN4, MYO1H, PCYT1A, UBXN4, COG7, HGS, VPS33A, DNLZ, C1QTNF4, SNRNP48, FTSJ3, DHX36, PPY, TPRKB, NFATC2IP, LCE1C, GPI, CHKA, DPY19L2, PFDN4, NUP155, ZNG1C, NBPF3, WHAMM,
NDUFB4, MED18, H2AC4, NUDT4, PGAM1, TRMT6, RPS27, TSEN34, GTF2H1, JMJD6, NDUFS1, ZNG1E, RRP9, ORC4, INTS10, CNOT2, METAP1, RPUSD4, CYB5R4, TMEM184A, APC, RAC1, EXOC4, SMARCA4, SLC4A5,
SMG7, RPL36AL, EEFSEC, RAD1, SGF29, NDUFS3, PPP4R2, DNAJB6, MED7, NUP153, MRPL3, OLFML3, RAD51C, VPS72, MRPL17, MLST8, TFPT, BAZ1B, NAGLU, TAF1A, CHMP1A, ADNP, ITIH4, GLE1, EIF1,
TRIM49C, MRPL2, VCPIP1, ZBTB7A, ZNF442, FASTKD5, NDUFS8, ITGB7, NFKBIE, TNNT2, DERL2, RTN3, GTF3C5, IHO1, SLC39A10, STIMATE-MUSTN1, WDR25, INO80, MRPS2, ERAL1, TMA7, SUPT4H1, UNC50, MRPS10, ZNF284,
SDHAF1, OR5K2, NUFIP1, MFN2, TIMM9, RNF8, GPR61, RANBP3, MIPEP, PPRC1, TIMM23, CLPB, MRPS27, VRK1, NOPCHAP1, DDX46, PALB2, NUDCD3, MRPL23, MARK2, SPDYE1, ZNF468, WTAP, NDUFB8, ZFC3H1,
NDUFB9, SYVN1, PAGR1, SDHC, PSMD8, WDR83, TSFM, H3-3A, BOLA2, SEC62, MOG, WBP1, NUP54, DROSHA, MRPL13, ARMC6, LIPT1, POC1A, TWF1, DYRK1A, PHF13, UCHL5, MST1, RPL29, CPNE7,
SHOC2, ZCCHC9, COL7A1, CRIPTO, GOLGA6L10, SRP19, NDUFAF8, MED28, LRRC37A3, RXRA, TMED8, UQCRQ, DPM2, CAMLG, USP19, NBPF11, TESMIN, MRPS25, ACTR1B, NDUFAF7, CYP2A13, PRRC2A, SERF2, PTCD1, DDX1,
TRPM7, RRAGA, KCMF1, ALYREF, MRPS28, SEC61B, SMC5, OR2T3, YJEFN3, NELFE, CEP192, AAAS, SRF, GNL3, MRPL40, ARFRP1, ATP5MG, COX6C, EGLN2, WDR88, CFL1, NHLRC2, LSM11, PLEKHN1, NCKAP1,
NPIPA5, AKR7A3, CTU1, SLC25A26, ZNF317, NCOA4, TLCD1, RABIF, NOM1, ZNF236, DPH6, PSD4, DDTL, PEF1, NDUFAB1, TSLIG3B, TCERG1, CCDC85B, FGF10, PGLS, NPB, ATL2, CTBP2, LSM12, CDK12,
FAF2, DENR, ZSCAN20, MRPS18A, PHF23, SNRPA, ANKRD36, WDR26, FDX1, TUBB8, UTP6, GTF3C3, ZNF335, SLC9B1, PLGLB2, EXOC7, MTRNR2L8, MRPL36, ZFP90, KIF18B, KAT7, OR1J1, XRCC1, MTX2, TM7SF2,
DBF4, LAMTOR3, SKP2, ARL4D, BRAP, OR4S1, SDC1, KRT10, NDE1, CYP27B1, DIDO1, HEATR3, MZT1, STON1-GTF2A1L, GYS1, ORC3, HMGN2, RAB10, DAZAP2, ERCC3, LIN9, CEP85, ZNHIT1, DAP3, MRPS30,
SPDYE2, FAM32A, AHCY, MYBL2, REV3L, STRN, SAMD4B, SRSF10, RNF14, KBTBD4, ELOF1, NDC1, TOE1, GOLGA6L1, NISCH, PDE4DIP, PSMF1, WDR4, EIF2B5, TOMM70, NPM1, H2BC10, RPL13A, TEAD3, MTG2,
TUBA1A, RNF20, EXOC5, ZNF254, CEP68, 729574, FRG2, NUMBL, KNL1, H2BC15, MRPL20, POGZ, ETFB, ZNF506, OXA1L, CTSF, USP38, DPH1, THAP11, NDUFA10, MAX, LSM14A, TUBD1, MAD2L1BP, ATF1,
RBM42, TSC22D2, LIAS, RPRD1B, DYNLL1, SLC35B2, ICE1, FLII, LINC03124, TDP2, RIF1, PACS1, STRIP1, COA6, GOLGA8N, ELP4, NDUFB3, FOXL2, TXNDC17, PIK3R4, TERF1, SDAD1, COG8, EIF5B, RBM4,
NOS1AP, BCDIN3D, DSN1, BTAF1, LIN52, TGFB1I1, GGNBP2, CEBPA, NPIPB6, LTBP3, HMGA1, RTEL1, FMO1, TRMT61A, PPIA, KNTC1, TPP2, SLC38A2, ATP23, CXCL14, LIG3, TSLIG3C, PPAN-P2RY11, COX11, CTDNEP1,
CPOX, KRTDAP, XYLT2, MRPL37, PPM1E, TADA2A, ZNF407, CHTF8, DDX52, TFDP1, COQ4, RND1, GTF2H2, OR7D4, CASC3, TEN1, TACC3, TAF6L, ZBTB39, EIF3L, ZWINT, NDUFS2, SMAGP, TIMM29, ING3,
ASB4, BBS1, RMND5A, SPAG5, ZNF692, PPM1J, EIF2AK4, OR2T5, VPS35, KIF20B, CEP152, MED10, INTS15, KCNA10, SLF2, FANCF, COG4, LIN37, DDX20, GADD45GIP1, CORO7-PAM16, WDR73, ADAT3, PDCD6IP, PRODH,
ACLY, ANKRD11, NBPF15, H2AC6, MRPL19, DCPS, TSSK4, CEACAM6, IYD, NUP35, ORC5, RRP36, TMEM127, C9orf78, POTEI, TOR2A, SLC22A25, HS6ST1, ARGFX, TAF3, ZNF629, UBE2Z, TUFM, QRICH1, SPATA31A6,
CHTOP, ANAPC10, GPATCH4, ACSL3, CDK2, KIF22, OGFOD1, SCYL1, RNF5, SLC1A5, COG1, XRCC2, SREK1, SSB, TRAF2, GRAMD1A, CMIP, PTMA, OR11H1, TMEM41B, GSTP1, ZNF133, KRTAP10-9, DTX2, RNF123,
MCL1, SGCA, CS, YAF2, STAT5A, MED25, ARPC4, SMUG1, FAM133B, OR4K1, H2AC14, KRT18, OVOL2, LST1, STRN3, YPEL1, VPS29, MYADM, MSRB1, RAB6A, DHODH, CNN2, RBX1, DDX19A, EXOC1,
LINC02875, RNF40, ZNF687, PGBDF, ATP5F1A, NIPBL, NSUN4, DRD5, OR7A17, CENPT, CREBBP, THUMPD1, LRRC37B, YY1, UBE2H, ZNF14, MAPRE1

Screen: Cell-essential genes in KU-19-19
To identify gene hits at an FDR < 0.05, ORCS estimated FDRs for the CERES Avana dataset using customized gold-standard positive and negative sets of genes. The custom positive set included genes essential in at least 90% of cell lines in both the CERES Avana dataset (PMID:29083409) and the 10 lines included in Bertomeu et al. (PMID:29038160). The custom negative set included genes essential in zero cell lines from one of the two datasets and in <=10% of the other dataset.
Cells: KU-19-19 (Bladder Carcinoma)
Setup: Timecourse, 21 Days
Phenotype: cell proliferation
